BRD-K07762753_-666_A375_6.0_h_10.0_um
Homo sapiens, Harmonizome dataset LINCS L1000 CMAP Signatures of Differentially Expressed Genes for Small Molecules

Set type: small molecule perturbation
Association: gene-small molecule associations by differential expression of gene following small molecule perturbation
Measurement: gene expression by L1000 assay

Increased expression (78):
KCTD12, DNAJB9, PPP1R3C, COL11A1, MME, CPQ, HLA-DQA1, CHERP, PCK1, H2BC12L, SFN, SERPINF1, AZGP1, NUAK1, TMT1A, ABCB1, DUSP4, SHB, LY96, ACOT7, ANPEP, FCHSD2, WIPF2, GAS1, CXCL10,
SPRY1, MTHFD2, HMGN4, LTBP2, SEH1L, NQO1, LGALS4, HBB, MSLN, SOX9, CCL20, IRF8, H2AC6, BTG3, CXCL11, H1-2, PHGDH, OPTN, SULF1, CXCL9, KRT8, EGR2, ADIRF, RIOK3, CHST15,
RARRES2, H2BC12, PMAIP1, HBEGF, HMGCS2, ALDH2, MAP3K8, RSL1D1, SPON1, 1060P11.3, PLOD2, HMOX1, GAS6, SSPN, BHLHE41, ADO, DDIT4, MAPT, ALDH5A1, HSD17B2, TRIM22, PLEKHF2, ZFP36L2, CA1, RTN1,
CEMIP, HERPUD1, H2BC5

Decreased expression (69):
- HMMR (hyaluronan mediated motility receptor)
- SMC4 (structural maintenance of chromosomes 4)
- BORA (BORA aurora kinase A activator)
- HMGCS1 (3-hydroxy-3-methylglutaryl-CoA synthase 1)
- LAMB1 (laminin subunit beta 1)
- LUM (lumican)
- HMG20B (high mobility group 20B)
- DUOX2 (dual oxidase 2)
- CTSC (cathepsin C)
- IGF1R (insulin like growth factor 1 receptor)
- ODAM (odontogenic, ameloblast associated)
- SPC25 (SPC25 component of NDC80 kinetochore complex)
- MKI67 (marker of proliferation Ki-67)
- EIF5A (eukaryotic translation initiation factor 5A)
- TM4SF1 (transmembrane 4 L six family member 1)
- PLK1 (polo like kinase 1)
- ZWILCH (zwilch kinetochore protein)
- IGSF3 (immunoglobulin superfamily member 3)
- UBE2C (ubiquitin conjugating enzyme E2 C)
- S100A7 (S100 calcium binding protein A7)
- BUB1 (BUB1 mitotic checkpoint serine/threonine kinase)
- CDC25B (cell division cycle 25B)
- AQP3 (aquaporin 3 (Gill blood group))
- IPCEF1 (interaction protein for cytohesin exchange factors 1)
- TPX2 (TPX2 microtubule nucleation factor)
- TNC (tenascin C)
- FLRT3 (fibronectin leucine rich transmembrane protein 3)
- FABP5 (fatty acid binding protein 5)
- PRSS23 (serine protease 23)
- CENPA (centromere protein A)
- LRRN3 (leucine rich repeat neuronal 3)
- RPS11 (ribosomal protein S11)
- IGF2BP3 (insulin like growth factor 2 mRNA binding protein 3)
- NCAPG (non-SMC condensin I complex subunit G)
- KIF23 (kinesin family member 23)
- AMDHD2 (amidohydrolase domain containing 2)
- SRSF3 (serine and arginine rich splicing factor 3)
- SERPINB2 (serpin family B member 2)
- ARHGEF6 (Rac/Cdc42 guanine nucleotide exchange factor 6)
- GOLGA8A (golgin A8 family member A)
- DDX17 (DEAD-box helicase 17)
- TACC3 (transforming acidic coiled-coil containing protein 3)
- CD24 (CD24 molecule)
- ARHGAP15 (Rho GTPase activating protein 15)
- ARHGDIB (Rho GDP dissociation inhibitor beta)
- PLTP (phospholipid transfer protein)
- LEF1 (lymphoid enhancer binding factor 1)
- KIF2C (kinesin family member 2C)
- KIF11 (kinesin family member 11)
- CCND2 (cyclin D2)
- RBPMS (RNA binding protein, mRNA processing factor)
- BRCA1 (BRCA1 DNA repair associated)
- HSPA8 (heat shock protein family A (Hsp70) member 8)
- CD58 (CD58 molecule)
- ASPM (assembly factor for spindle microtubules)
- DEPDC1 (DEP domain containing 1)
- TOP2A (DNA topoisomerase II alpha)
- POLG2 (DNA polymerase gamma 2, accessory subunit)
- KIF14 (kinesin family member 14)
- LBR (lamin B receptor)
- KIF20A (kinesin family member 20A)
- F3 (coagulation factor III, tissue factor)
- TSEN2 (tRNA splicing endonuclease subunit 2)
- JADE2 (jade family PHD finger 2)
- DLGAP5 (DLG associated protein 5)
- APOBEC3B (apolipoprotein B mRNA editing enzyme catalytic subunit 3B)
- CCNA2 (cyclin A2)
- AURKA (aurora kinase A)
- ORC5 (origin recognition complex subunit 5)
